# BRD-K05209891

Organism: Homo sapiens
Source: Harmonizome dataset LINCS L1000 CMAP Chemical Perturbation Consensus Signatures
Set type: small molecule perturbation
Association: gene-small molecule associations by differential expression of gene following small molecule perturbation
Measurement: gene expression by L1000 assay

Increased expression (5):
TGFBR2 TBC1D22B PAICS MMRN1 EPAS1

Decreased expression (11):
- NFATC3 (nuclear factor of activated T cells 3)
- ABHD2 (abhydrolase domain containing 2, acylglycerol lipase)
- ZNF586 (zinc finger protein 586)
- ARPP19 (cAMP regulated phosphoprotein 19)
- BCAS1 (brain enriched myelin associated protein 1)
- CDC14B (cell division cycle 14B)
- APBB2 (amyloid beta precursor protein binding family B member 2)
- PPP1R9A (protein phosphatase 1 regulatory subunit 9A)
- GRIA3 (glutamate ionotropic receptor AMPA type subunit 3)
- ARAP2 (ArfGAP with RhoGAP domain, ankyrin repeat and PH domain 2)
- ESRP2 (epithelial splicing regulatory protein 2)
